Organism: Homo sapiens
Source: Enrichr library Sciplex Drug Perturbation Signatures 2025
Set type: genes differentially expressed after treatment with a drug or compound
Resource: https://jaspar.elixir.no/

Up-regulated or higher (500):
TJP2, ABHD18, CCDC186, MBTD1, PCNP, SLC3A2, UBE2H, MAGI3, EEIG1, STAT5B, FERMT2, FAM120AOS, TBL1XR1, SMAD5, ADIPOR2, CLDN3, CDV3, GIGYF2, WDR25, KCND3, SYNGAP1, MRTFA, SGCG, ARID2, YWHAZ,
KLF6, SNTB2, CREBBP, KANSL1L, PGPEP1, SH3GLB2, SPAG9, GIPC1, INSR, PDE8A, RPS27A, ZSWIM6, SGMS1, DHDDS, MARK3, DPP8, FAM13B, RBPMS, CAMLG, ZFHX3, ACTN1, PKP4, WDR82, ANKRD13D, UBE2G1,
SAFB2, ZBTB37, WWP1, LGALS3, PRKD1, SYCP2, LGALS8, XRN1, SCAF11, MPHOSPH8, GOLGA2, AUH, KTN1, TAOK3, WEE1, ATXN7, RPS11, EIF2AK1, OCLN, BRWD1, NPNT, FGF13, SUCLG2, PTMA, RPS27,
CCN5, AKAP8L, CBR4, CMTM4, MUC16, RIN2, FREM2, MYO15B, SMG6, H2AX, RARG, EXT1, USP3, GATA3, AOPEP, HERC3, ACSL3, D2HGDH, EP400, ARSD, CNNM2, RNF216, RPL18, SLC31A1, ROCK1,
RNASE1, USP25, KMT2C, DNASE1, GPATCH8, SPECC1, IQANK1, RAMP3, GOLGA8B, WIPF1, FXR1, IP6K2, GRN, CDC5L, EP300, PI4KA, NPM1, BTRC, KLF7, AKAP9, RNF150, INPP4B, ZKSCAN1, H2AC6, BICRAL,
FARP2, KLHL24, PHF20, XYLT1, ARFGEF2, CERS2, TMC4, TOP6BL, NRAS, SASH1, RMDN1, METTL16, RB1CC1, MECP2, CCSER1, UBE2D3, TRPM7, TRIP4, JADE3, AHNAK, TRIM27, SPTBN1, CLSTN1, PARD6B, ZDHHC7,
ABHD2, SLC2A13, TM9SF3, GPRC5A, SLC38A9, TMTC2, ERBIN, SETD2, UBE3A, EIF3D, SNX4, SSBP3, ABCA5, APBB2, WBP11, SOX4, MCCC2, FBXO42, TSG101, N4BP2, BRD3, ATXN1, RHPN2, DDX5, NDUFS5,
COPB1, PDXK, PHF3, RNF111, CHRNB4, SHROOM3, DCDC2, XPO7, FRAS1, RAB11FIP1, PAWR, ZYG11B, PCBP1, TMPRSS4, TBK1, IRX2, ATRN, FBXL18, PTPN4, AREG, NR2C2, CLEC16A, MARVELD3, STARD13, GSTZ1,
UBE2E2, FANK1, ANKRD26, SQSTM1, RACK1, CEP104, MRGBP, SYTL2, PUM1, PSMD5, TNRC6B, VAV3, EXOC4, ZCCHC8, ERRFI1, RMND5B, NANS, ELAPOR1, KDM3A, RBMX, BOD1L1, IGF1R, RPL12, BRAF, LRRC28,
NIBAN2, GSK3B, FUT8, MAP4K3, NEK7, PNKD, RPS9, ITCH, DLG1, XRCC5, GOLM2, POFUT3, FNIP2, MYO5C, RGS17, RNF170, WDFY3, SH3BGRL, RPS8, LRSAM1, NAV1, EIF3A, CENPF, BCAS4, KMT2E,
SEMA3C, SUN1, TANC2, ARRB1, CDK19, CCDC170, SPOPL, MTFMT, PLD3, PPIL2, KMT2D, CREM, TESK2, OSBPL8, PGCKA1, MLXIP, RNASE7, NEBL, SIMC1, DSPP, TENM3, SEPTIN6, MACC1, ZHX2, TPRA1,
OFD1, PBX1, ALKBH1, TEAD2, SSBP2, DSCAM, NUMB, LCOR, ITFG1, DUSP5, DTNA, RNF19A, SPPL3, RAPGEF2, SMAD3, SCUBE2, SETD1B, SEC62, RPL15, UBR1, KRT80, SKIC3, CHD6, REST, GOLGB1,
CFAP44, FOXN3, TAX1BP1, DEPTOR, RRBP1, FNBP1, TACC1, LRMDA, RHOBTB3, REPS1, STK38, ATP9A, RPS6, MBTPS1, EXD3, EML1, ASXL2, ALCAM, G3BP1, KIAA0319L, FAM168B, FOXP1, SMIM14, WWC2, PACS1,
SRI, GTF2IRD2B, TERF2IP, IGSF1, WWP2, MIPOL1, EPHA4, RTF2, RPL14, NEDD9, CNKSR3, TBC1D8, TACC2, RNF130, BNIP3L, AFF1, GNA14, PRKG1, PARD3, ARID4A, FTL, APOD, SUSD6, IGSF3, PHACTR2,
JMJD1C, SNX30, ACBD3, PDE3B, CBFA2T2, PCLO, OGA, LAMC1, SUMF1, ARB2A, FBXL20, SETD7, VGLL4, OSBPL10, CAB39, BANP, TNRC18, CABLES1, TULP4, CUTA, TMEM150C, UBXN4, RERE, CNIH1, WNK1,
WASHC2C, TBX2, VPS39, TACSTD2, DNAJC1, SH3BP5, DMXL2, FOXO3, TOGARAM1, SLC38A1, SIAH2, OSTM1, GLCCI1, PLXDC2, ELF3, NRP1, KRTAP11-1, RERG, CNPY2, FGFR2, HDGF, RNF215, BCAS1, SIL1, ZNF562,
COA1, KIAA1549, HERC1, MLLT3, SLC25A24, PSEN1, ECE1, RANBP10, BAZ2B, RPL11, ZCCHC7, UBE2O, NSMCE2, SLC39A6, CLIP1, MYO16, PROSER2, ATXN10, BCAS3, PIAS1, DNASE1L1, PLOD2, TGFB2, KIAA1217, SNX29,
ERC2, NIPBL, CEP95, RBM17, SLC44A2, COX6A1, CMYA5, RPS6KA5, SRGAP1, FOXO1, CAPRIN1, NHS, PRPSAP2, PRLR, KPNA4, HNRNPU, LPP, TTC21B, LRP5, TXNIP, N4BP3, NAALADL2, FBXL5, CD46, GNB1,
BCL2L1, MCCC1, SPTSSB, PAN3, FAXDC2, ANKRD12, STRN, ARL8B, C2CD5, TTC39B, CNTROB, DLGAP4, PDLIM5, AKR1C2, STXBP3, CRADD, ECI1, SACK1B, PISD, RBM6, PCM1, PAFAH1B1, PCSK6, CDC42BPB, CYRIB,
IQCN, ANKS1B, EMC3, EEF2, RPS5, SLC24A3, VPS13C, AFF4, WDR59, TNKS, RPS20, NPAS3, MAML3, TOPORS, MARK4, NXNL2, PSD3, ZNF217, CAMSAP2, SNX27, NAV3, PLEKHA7, PRDM4, SNX9, MINDY3

Down-regulated or lower (499):
ACACA ACOT7 ACTN4 ACTR2 ADAM15 ADCY1 ADGRG6 AGR2 AK1 AKAP13 AMMECR1 ANAPC5 ANK3 ANKRD17 ANXA2 APPBP2 APRT ARFGEF3 ARHGAP11B ARMH3 ARPC2 ASCC3 ATAD2 ATP2B4 ATP5MF
ATXN2 ATXN7L1 AUTS2 B4GALT1 BICD1 BMP7 BMPR2 BPTF BRCA1 BRCA2 BRI3BP BRIP1 BSG BTN3A3 BUD23 CA12 CACUL1 CADM1 CADPS2 CALM1 CALR CAMTA1 CAND1 CANX CAPNS1
CAPZB CASK CBX5 CCDC122 CCDC47 CCDC88C CCND1 CCNI CCT7 CDC42BPA CDK5RAP2 CDYL CELF1 CELSR1 CLIC4 CLPTM1 CLSTN2 CNOT1 CNOT10 COBLL1 COL4A5 COX4I1 COX7A2 COX8A CRTC3
CRYBG1 CSDE1 CSE1L CSNK2A2 CTSD CTTN DARS1 DBF4 DCAF7 DCTN4 DDAH1 DDX42 DDX56 DDX6 DGKH DHCR24 DHTKD1 DHX9 DIAPH2 DICER1 DLG5 DLGAP3 DNAJB1 DNAJB6 DNM1L
DNM2 DOCK1 DPM2 DPP7 DSTN EDF1 EEF1A2 EEF1D EFTUD2 EIF4G1 EIF4G3 EIF5B ELOF1 ELOVL6 EMP2 ENO1 EPB41L1 EPHB4 ERBB4 ERCC3 ESR1 ESRP1 EXOC3 EZR FAM168A
FAM234A FANCA FANCC FANCI FAU FBXO34 FDPS FGF12 FMN1 FOCAD FUS GABPB1 GALNT6 GAPDH GDNF GFRA1 GGA2 GMDS GMPS GNA12 GNGT1 GNPDA1 GOLGA4 GON4L GPAA1
GPC6 GRB2 GREB1 GRHL2 GSE1 GSPT1 GTF2F2 H2AZ2 HACD2 HADHA HEATR5A HELLS HELZ2 HIP1 HM13 HMGB1 HNRNPC HNRNPD HRNR HS3ST3A1 HS6ST3 HSCB HSDL2 HSF1 HSP90AA1
HSP90B1 HSPA5 HSPA8 HSPD1 HSPH1 IARS2 IBTK ICMT IFI6 IFITM3 IGFBP5 ILRUN INTS2 IPO9 IQGAP1 IRF2BPL ISG15 ITGB4 ITSN2 JARID2 JPT1 KAT6B KCNK6 KDELR2 KDM2B
KDM4B KIAA1671 KIAA1958 KPNA1 KPNB1 KRT19 KRT8 LARGE1 LARP4B LDLR LDLRAD3 LGALS12 LGALS3BP LLGL2 LMBR1 LMNA LMNB1 LOC112694756 LRIF1 LRP10 LRP1B LRP8 LY6E MACROD2 MALRD1
MAN1A2 MAP3K1 MAP3K20 MAP4 MAPK1IP1L MASTL MCM10 MCM7 MCU MED15 MED27 METTL2A METTL8 MGAT5 MGST1 MIS18BP1 MKI67 MMS22L MRPL13 MRPS11 MRTFB MSH2 MSI2 MTHFD1 MTPN
MUSK MYH14 MYO1B MYOF MZT2A NALF1 NAP1L4 NBAS NCAM2 NCKAP5 NCOA3 NCOR1 NECAB1 NECTIN2 NEDD8 NEMF NF1 NFE2L2 NHP2 NIPAL1 NLK NME1 NOP58 NPDC1 NPLOC4
NPRL3 NR2F2 NRBP1 NRCAM NRG3 NRIP1 NSD1 NUDC NUDT5 NUP160 NUP205 ODF2 OLA1 P4HB PABPC1 PALLD PARP9 PBX3 PDIA6 PDS5A PFKFB3 PHB1 PHIP PHLDB3 PHLPP2
PIEZO1 PKM PLCB1 POLE POLE2 PPDPF PPFIA1 PPIB PPP1CA PPP1R12A PPP1R21 PPP6R3 PRKCA PRKD2 PRPSAP1 PRRC2B PRRC2C PSMC3 PSMD1 PSMD2 PSMD6 PTBP3 PTMS PTPN1 PTPRK
PTRH2 PUS7 PXDN R3HDM2 RAB10 RAB31 RAB3GAP1 RAD51B RANBP17 RARA RASSF8 RBBP5 RBL1 RBM47 RCC2 RDH11 RFWD3 RGS6 RMND1 RNASE12 RNF13 RNGTT RPL18A RPL19 RPL26
RPL31 RPL32 RPL37 RPL37A RPLP1 RPLP2 RPRD2 RPS14 RPS17 RPS21 RPS29 RPS3 RPS6KB1 RRP1B RSF1 RSL1D1 RTN3 RTN4 RUFY2 S100A10 SCD SCFD1 SDK1 SEC16A SELENOI
SEPTIN9 SERP1 SERPINA3 SET SETX SFXN1 SHTN1 SIPA1L3 SKA2 SKIL SKP1 SLC25A2 SLC27A4 SLC35E1 SLC39A11 SLC44A1 SLC7A2 SLTM SMCHD1 SMIM44 SMYD3 SNRNP70 SNRPA SPATS2 SPINT1
SPPL2A SRP54 SRPK1 SRPK2 SRRM2 SRSF7 SSR4 STK24 STRBP STUB1 SUGP2 SULF2 SUMO2 SUPT16H SUPT6H SURF4 SYAP1 SYT1 TAF7 TAPBP TARS2 TASOR2 TASP1 TCF20 TCF25
TENT2 TET2 TEX2 TFF1 TFRC THBS1 THRAP3 THSD4 TMBIM6 TMED10 TMED8 TMEM120B TMEM164 TMOD3 TMPO TMSB10 TNK2 TP53 TPI1 TPM3 TPRN TRA2B TRERF1 TRIM25 TRIM37
TRIM56 TRIO TRIQK TRRAP TUBA1B TUBD1 TUFM TXN2 UBAP2L UBE2K UBE4B UBL3 UBL4A UBR2 UBXN7 UGDH USP32 USP34 USP8 USP9X VAPB VCL VKORC1L1 VPS13A VPS72
VTI1A WAC WAPL WDFY2 WDHD1 WDR45 WIPF2 XPO1 XPO5 XRCC2 XRCC6 YLPM1 YWHAB YWHAE YWHAG ZC3H14 ZDHHC12 ZDHHC9 ZMIZ1 ZMYM2 ZMYND8 ZNF609 ZNF804B ZNRF3

Gene set: MCF7 TEMSIROLIMUS 1ΜM 24H
